Organism: Homo sapiens
Source: Enrichr library Proteomics Drug Atlas 2023
Set type: proteins whose abundance changes after treatment with a compound
Resource: https://www.nature.com/articles/s41587-022-01539-0

Up-regulated or higher (148):
- ACAT2 (acetyl-CoA acetyltransferase 2)
- ACSS2 (acyl-CoA synthetase short chain family member 2)
- ACVR1B (activin A receptor type 1B)
- ADCY10 (adenylate cyclase 10)
- ADGRG6 (adhesion G protein-coupled receptor G6)
- ADIPOR1 (adiponectin receptor 1)
- ANGPTL4 (angiopoietin like 4)
- APLP2 (amyloid beta precursor like protein 2)
- APOB (apolipoprotein B)
- APOE (apolipoprotein E)
- APP (amyloid beta precursor protein)
- AREG (amphiregulin)
- AXL (AXL receptor tyrosine kinase)
- B4GALT5 (beta-1,4-galactosyltransferase 5)
- BMPR1A (bone morphogenetic protein receptor type 1A)
- BRD10 (bromodomain containing 10)
- CALCOCO2 (calcium binding and coiled-coil domain 2)
- CD46 (CD46 molecule)
- CD81 (CD81 molecule)
- CERK (ceramide kinase)
- CLDND1 (claudin domain containing 1)
- CLSTN1 (calsyntenin 1)
- CLU (clusterin)
- CPA4 (carboxypeptidase A4)
- CRIM1 (cysteine rich transmembrane BMP regulator 1)
- CRYBG2 (crystallin beta-gamma domain containing 2)
- CST6 (cystatin E/M)
- CTSH (cathepsin H)
- CTSL (cathepsin L)
- DAG1 (dystroglycan 1)
- DDR1 (discoidin domain receptor tyrosine kinase 1)
- DHCR7 (7-dehydrocholesterol reductase)
- DKK1 (dickkopf Wnt signaling pathway inhibitor 1)
- ERAP1 (endoplasmic reticulum aminopeptidase 1)
- EREG (epiregulin)
- F2RL1 (F2R like trypsin receptor 1)
- F3 (coagulation factor III, tissue factor)
- F5 (coagulation factor V)
- FAT1 (FAT atypical cadherin 1)
- FDFT1 (farnesyl-diphosphate farnesyltransferase 1)
- FGFBP1 (fibroblast growth factor binding protein 1)
- FGFR4 (fibroblast growth factor receptor 4)
- FSTL3 (follistatin like 3)
- GABARAPL2 (GABA type A receptor associated protein like 2)
- GAS6 (growth arrest specific 6)
- GINM1 (glycosylated integral membrane protein 1)
- GJC1 (gap junction protein gamma 1)
- GRN (granulin precursor)
- HAS3 (hyaluronan synthase 3)
- HLA-A (major histocompatibility complex, class I, A)
- HMGCR (3-hydroxy-3-methylglutaryl-CoA reductase)
- HMGCS1 (3-hydroxy-3-methylglutaryl-CoA synthase 1)
- HS3ST1 (heparan sulfate-glucosamine 3-sulfotransferase 1)
- HS6ST2 (heparan sulfate 6-O-sulfotransferase 2)
- IDI1 (isopentenyl-diphosphate delta isomerase 1)
- IFNAR1 (interferon alpha and beta receptor subunit 1)
- IFNGR1 (interferon gamma receptor 1)
- IGFBP6 (insulin like growth factor binding protein 6)
- IL13RA1 (interleukin 13 receptor subunit alpha 1)
- IL6ST (interleukin 6 cytokine family signal transducer)
- ITM2B (integral membrane protein 2B)
- ITM2C (integral membrane protein 2C)
- JAG1 (jagged canonical Notch ligand 1)
- KMT2B (lysine methyltransferase 2B)
- KSR2 (kinase suppressor of ras 2)
- LAMB3 (laminin subunit beta 3)
- LAMC2 (laminin subunit gamma 2)
- LAPTM4A (lysosomal protein transmembrane 4 alpha)
- LCP1 (lymphocyte cytosolic protein 1)
- LDLR (low density lipoprotein receptor)
- LIPH (lipase H)
- LOXL2 (lysyl oxidase like 2)
- LPIN1 (lipin 1)
- LRP10 (LDL receptor related protein 10)
- LRP8 (LDL receptor related protein 8)
- LSS (lanosterol synthase)
- LTBP3 (latent transforming growth factor beta binding protein 3)
- LTBR (lymphotoxin beta receptor)
- MAP1LC3B2 (microtubule associated protein 1 light chain 3 beta 2)
- MET (MET proto-oncogene, receptor tyrosine kinase)
- MFAP3L (microfibril associated protein 3 like)
- MFGE8 (milk fat globule EGF and factor V/VIII domain containing)
- MMADHC (metabolism of cobalamin associated D)
- MSMO1 (methylsterol monooxygenase 1)
- MVK (mevalonate kinase)
- NBR1 (NBR1 autophagy cargo receptor)
- NCOA4 (nuclear receptor coactivator 4)
- NDFIP1 (Nedd4 family interacting protein 1)
- NDFIP2 (Nedd4 family interacting protein 2)
- NPHP3 (nephrocystin 3)
- NR1D2 (nuclear receptor subfamily 1 group D member 2)
- OAF (out at first homolog)
- OPTN (optineurin)
- OSMR (oncostatin M receptor)
- PAM (peptidylglycine alpha-amidating monooxygenase)
- PCDH1 (protocadherin 1)
- PCSK9 (proprotein convertase subtilisin/kexin type 9)
- PLAU (plasminogen activator, urokinase)
- PLEKHB2 (pleckstrin homology domain containing B2)
- PLEKHM2 (pleckstrin homology and RUN domain containing M2)
- PRNP (prion protein (Kanno blood group))
- PSAP (prosaposin)
- PTPRD (protein tyrosine phosphatase receptor type D)
- PTPRS (protein tyrosine phosphatase receptor type S)
- PTTG1IP (PTTG1 interacting protein)
- RELT (RELT TNF receptor)
- RHOB (ras homolog family member B)
- RNF13 (ring finger protein 13)
- RNF130 (ring finger protein 130)
- RNF149 (ring finger protein 149)
- RNF223 (ring finger protein 223)
- SCD (stearoyl-CoA desaturase)
- SDC4 (syndecan 4)
- SDCBP (syndecan binding protein)
- SEMA4B (semaphorin 4B)
- SERINC1 (serine incorporator 1)
- SERINC3 (serine incorporator 3)
- SERPINE1 (serpin family E member 1)
- SERPINE2 (serpin family E member 2)
- SEZ6L2 (seizure related 6 homolog like 2)
- SGMS2 (sphingomyelin synthase 2)
- SHANK2 (SH3 and multiple ankyrin repeat domains 2)
- SLC38A2 (solute carrier family 38 member 2)
- SLC6A17 (solute carrier family 6 member 17)
- SLC6A6 (solute carrier family 6 member 6)
- SLC6A8 (solute carrier family 6 member 8)
- SPINT2 (serine peptidase inhibitor, Kunitz type 2)
- SQLE (squalene epoxidase)
- SQSTM1 (sequestosome 1)
- STARD4 (StAR related lipid transfer domain containing 4)
- TAX1BP1 (Tax1 binding protein 1)
- TGFBR1 (transforming growth factor beta receptor 1)
- TGOLN2 (trans-golgi network protein 2)
- TIMP1 (TIMP metallopeptidase inhibitor 1)
- TIMP2 (TIMP metallopeptidase inhibitor 2)
- TMEM185B (transmembrane protein 185B)
- TMEM200A (transmembrane protein 200A)
- TMEM248 (transmembrane protein 248)
- TMEM59 (transmembrane protein 59)
- TNFRSF10B (TNF receptor superfamily member 10b)
- TNFRSF12A (TNF receptor superfamily member 12A)
- TNFRSF1A (TNF receptor superfamily member 1A)
- TNFSF9 (TNF superfamily member 9)
- TSPAN3 (tetraspanin 3)
- TSPAN5 (tetraspanin 5)
- UBL3 (ubiquitin like 3)
- UGCG (UDP-glucose ceramide glucosyltransferase)
- UNC5B (unc-5 netrin receptor B)

Down-regulated or lower (143):
KIF20A PTTG1 PNKD CELSR3 RFLNB TIMM23B CEP70 IVNS1ABP GPX1 ANTKMT PSRC1 FUCA1 GUF1 CDK5RAP1 CENPF DNAL4 HASPIN POC1B PRIM2 OGG1 HNRNPA1 ZNF142 PPT2 KIAA0586 USP1
CHCHD6 RASSF3 ZNF189 MRPL3 DZIP3 RANBP17 GLB1 MIS18A MUTYH ZNF2 SCPEP1 LCORL CADPS2 ACAD10 SGO2 CIAO3 SURF1 LIAS SPAG5 ZNF124 ZNRD2 ZWINT NDUFA6 RBFA PPT1
COX15 BRIP1 MRPL55 CCDC77 SKA1 KIF22 ZNF543 COMMD5 CENPE OBI1 NTHL1 ATF7IP CDC20 DEPDC1 DCLRE1B ZNF354B ZNF749 MRPL41 CLN5 RSAD1 PDSS1 ZFP1 ZNF644 MTERF3 SDHAF3
WHAMM KIF20B BIRC5 ZNF91 GTF3A EXO1 ADI1 NAAA SPC25 KIF18A ZSCAN5A COQ7 OIP5 SKP2 DIXDC1 NUDT8 CPOX ZBED1 CCDC170 MRPS21 MTERF2 PMF1 LYRM1 FUCA2 MCM10
CISD3 DNAH6 SMAD1 PIMREG ZBTB44 GLA MRPL54 SPDL1 HPSE HTD2 COX18 WDR76 GPT2 BRCA1 MPHOSPH9 EML1 CEP95 MRPL50 YME1L1 SLC25A39 MALSU1 MIEF1 CTSZ HEXA NDUFAF2
RAD51AP1 NEK2 CDC7 DMAC2L TIMM23 KNL1 JPT1 CCDC138 CDCA2 DNMT1 ZNF616 ZFPM1 MKX TYMS CLPX ZNF184 ZNF584 ARL4C

Set: UNC 0638
